# CRCGN015_HEPG2_48H:G01

Organism: Homo sapiens
Source: Harmonizome dataset Carcinogenome Chemical Perturbation Carcinogenicity Signatures
Set type: small molecule perturbation
Association: gene-small molecule perturbation associations by differential expression of gene following small molecule perturbation
Measurement: gene expression by L1000 assay

nifedipine 100.97 um perturbation at 48 h in HEPG2 (Carcinogenome)

Increased expression (1000):
TRHR, PRKAR2B, GCNT4, CCDC177, ZNF835, ZPBP, ADRA2B, SYP, CCDC71, WNT6, SPIN2A, KRT32, IL25, KCNA1, PLA2G2F, ZNF415, RASA2, INSL5, ARPIN-AP3S2, NMBR, NYX, THRB, CDH22, PDHA2, RGS7,
IFNW1, CA5B, ZIM2, ZIM3, GPR63, MYO15A, CD200R1, CRYBA2, CRYBA4, GFM1, KCNA10, CFAP69, TAAR5, SERPINI2, ZNF331, PRDM9, KLK15, P2RX3, LIN7B, IL1B, HPSE2, WNT7A, TCP10L, INPP4B, DRD5,
WDR7, GABRR2, POU6F2, ZFPM2, PRAF2, PKDREJ, ZNF623, TAGLN3, EMX1, PRAMEF10, OR7E24, CRYBB1, RNLS, GPR19, HDAC9, STXBP5L, EDN1, PREX2, OR10J1, CNPY4, SBDS, TSNAXIP1, GNA15, MYF5, FOXH1,
PCDHGB5, DUSP21, CABP2, CABP1, FICD, GPATCH2L, CHN1, JMJD4, CLPS, FEZF2, DOC2B, ONECUT1, ZKSCAN4, CELA2B, NTSR2, LOC102725023, PRR15L, CDC50B, ARHGEF9, SCN3B, ADGRF1, ARMCX4, FUT1, GHR, MT1M,
MMP2, ZBTB3, EXOC6B, APOL5, SLC8A2, PTPN7, FRMPD4, ADAM21, ADAM29, USH2A, HUNK, PGM5, NTNG2, IFT54, GPRC5D, GNB3, GPR176, OR5I1, TMEM8B, CRELD2, ZFP37, LOXL1, CACNG3, ICAM5, RBM15B,
GHRH, CEBPD, G6PC2, NCS1, VENTX, IL23A, PCDHGA11, FGF5, DGKB, DNAH2, ZNF768, ZNF34, CAB39L, ADCYAP1, ABCA4, AIPL1, SDK2, THSD4, TSHZ2, MYO16, CHD6, PRDM12, GRIN2B, GRIN2A, TAS2R13,
MMP27, PARD6A, SPEG, CRYGB, TREML2, MSI1, OR1D2, TMEM143, ACVRL1, PLP2, APOBR, RLN2, ZNF354A, KCNIP2, RPS6KA6, TDRKH, PRLR, RPUSD2, ZNF613, CACNB3, ZNF557, KIAA0319, B3GALT1, WRNIP1, TPSD1,
CA7, AVPR2, SUSD4, OR12D3, BRS3, LYZL6, PMFBP1, TAS2R1, SSTR4, SLC30A4, SIGLEC9, DNALI1, FAM90A1, PAX1, KCNJ6, OR2J3, CCL7, MYBPC3, RIMBP2, KRT24, PNMA3, KCNB2, OR2B2, PCDHB8, PDYN,
MGAM2, TRIM13, NXPH4, CYP2A13, THAP10, NEK11, MOCS1, SPAM1, OR7A10, ATP11B, HPCAL4, LDOC1, NIPSNAP3B, GPR162, COLEC10, CHRNG, ZNF507, TREM2, FGF22, NECAB2, PDE6B, GTF2IRD2B, ADCYAP1R1, GPR75, CETN1,
TAS2R3, ACR, ADAM30, FFAR3, PCDHGA10, ACTL8, IL12RB1, PCDHA9, LRFN3, NKX2-5, PTPRN, IFT22, TFPT, GHSR, PIK3CA, NPHP1, TRHDE, HOXC5, HCN4, CCT8L2, FAABTP, PRSS16, OR11A1, CCDC92, BRSK2,
IAPP, SLC9A3, ARHGEF38, MOB3B, TBX6, TBX4, ZNF250, INSRR, CCDC121, CACNG2, TACR2, PPM1E, SAMD14, GPR132, GPR85, ASIC2, ZNF350, PTK2B, CSF3, CNGA1, CDKL3, ARMCX5-GPRASP2, CINP, ACTL6B, RDH5,
TMEM40, ANO2, ST7L, SLC2A4, KRT83, OTOR, ZNF221, PNLIPRP1, ALX3, A4GNT, AANAT, CLDN14, FKBPL, AK5, PROP1, ST6GALNAC5, EFNB3, OR10H3, PSPN, ERO1B, VPS35L, FAAP24, STIMATE, H2BC21, NALF1,
DIPK2B, ENTREP2, ZNG1A, BRME1, ODAD2, H2AP, JHY, H2BC11, H2BC17, H2BC15, PRAMEF13, NPY4R2, NHERF4, IFT70A, TYW2, LOC128966586, POM121L2, ZNF239, SPI1, FOLR3, GRPR, TXNL4B, CHRM5, SLC7A4, TULP1,
LIPF, FGF23, PRKCE, ZNF35, UBE2L6, HPGDS, KISS1, INSM1, INA, IRAK4, OR1E1, EFR3B, MC2R, STON1-GTF2A1L, PDE6A, TEX13A, OR1G1, TP73, PDE6H, SYN2, KCNJ5, ZNF154, ZKSCAN3, PRDM5, PYHIN1,
H2BC3, SHCBP1L, BEGAIN, ZNF175, RPGRIP1, UNC13A, CABP5, FKBP6, OR3A3, LY6G5C, SYT13, CSRNP3, PTGS1, SCN8A, TMEM223, PHEX, KCNE2, TAS2R16, GPR21, ZSCAN9, DDX25, PCDHB1, FGF3, CRYGA, GRIA1,
MTERF4, ARHGAP11A, A4GALT, EMILIN2, TESK1, SMIM40, THEMIS2, FSHB, TACR3, GRM2, GEMIN8, ZNF688, MTNAP1, KIF24, PLCH2, DPF1, ASCL3, OR7A5, PPP1R13B, OPRD1, IRF6, DRC11, TEX15, OPN1MW3, MRAS,
NDUFAF5, FCHO1, ADCY2, PCLO, TSHB, NOVA2, SALL2, LIN37, LINC02854, EYA3, SEPTIN5, PRKG1, MSR1, ADAP2, BSN, TTYH1, TMPRSS6, LMX1B, SLC1A7, TPH1, DNAI4, CPLX3, PTP4A3, CACNA1C, TSC22D3,
RUNDC3A, OR3A1, OR2H1, GAS6, PAOX, PPIL6, LINC02210-CRHR1, MYBPH, LHX3, NEUROD6, TFAP4, CCDC33, TAC4, SEMA7A, TYROBP, NXPH3, KRT3, PFKM, ZNF205, GHRHR, IFT38, SLITRK2, SEC14L5, TAC3, FSCN2,
COL19A1, NR5A1, ZNF385D, LTC4S, PRDM11, ATP4B, RGS10, RAG1, CORO1A, KIR3DL1, HTR3B, TLL2, BCO1, INS, LDAF1, ASIC4, NCR1, REM1, CHST4, CLEC5A, DUSP4, PPOX, KIAA0408, SCN4A, SSBP2,
GRM5, OVOL3, GNRHR, ZNF322, MILR1, CAPN9, TUT1, EMC10, SLC5A4, ZNF197, SIX6, TRPV5, OR2W1, DRD1, MAPK11, RBPJL, ANKRD37, PID1, LRRN2, CCDC134, CCDC106, PCDHGA9, GFRA4, CDK5R2, LRRC49,
TMEM231, PALM, TEF, ZNF343, HESX1, ROM1, MRNIP, GJA9, KCNB1, TLR1, GABRA5, DKK3, C5AR2, ADCY10, MC3R, ZNF234, IQCC, BEST2, PRH1-TAS2R14, KCNK13, GPR32, RAB40A, PIK3R5, BEX4, DOK5,
GDAP2, NIT1, SLC15A3, CNGA3, ZNF550, GABRQ, TAB1, RIC3, CLBA1, AJAP1, SPATA17, ATRNL1, TAS2R4, HRH2, MC5R, MYO3A, CELA2A, BRINP1, EXO5, DNAJB5, GPR37L1, SLC11A1, ZNF157, ZNHIT2, CCDC87,
PXMP4, AGTR2, ARRB2, GRIK1, BARX1, ASXL3, PRKCG, GK2, PARP11, GJA5, NEUROG3, NOS1AP, RNF17, AP4E1, BTBD8, ATOH1, ZNF287, RSBN1, ETV7, CDK3, SLC25A30, NEU2, KCTD12, ETV3, CBLIF,
ELOA2, PNLIPRP2, NTSR1, SLC6A5, SLC24A4, KCNC4, BTNL3, TCF7L1, BOLA1, IL22, SSTR2, LFNG, STARD8, BNC1, AMPD1, PDE12, SLC9A2, OR2J2, EML1, PLA2G1B, TBX5, CYSLTR2, HRH4, CIBAR1, VTCN1,
PADI2, CSF1, TAS2R9, CARD14, EXD3, CFAP43, EFNA2, TRIM49B, OAZ3, WNT5B, VRTN, SLC5A2, SPAG8, LARP6, CNKSR2, ST3GAL5, POU3F4, VN1R1, ZNF214, HTR1B, KIR2DS4, JPH3, GRM7, ATP8B3, INHBC,
OR2F2, ZFP2, OR1A2, IL1RAPL2, DNAH6, FAM50B, NGF, MIMS2, NHERF2, S100A5, LATS1, SIGLEC8, TNFAIP8L2-SCNM1, HSPB3, PDE1B, IFNA5, TAS2R7, SEZ6L, KCNJ4, MLNR, SST, GRIP2, SLC34A1, KCNJ9, GNL1,
TRPC4, PHF13, STON1, HDHD5, MOGAT3, CHST5, VPS50, B3GALT2, KRTAP2-3, HTR1E, CTAGE1, CAMK1D, ST8SIA3, DCX, RAB3A, FCER1G, OR3A2, KCNMB1, GABRA4, GNAT1, ZP2, PRKACG, PRRG3, ADGRB2, BEND5,
THNSL1, PTGS2, IP6K1, ZNF500, PGBD5, SLC5A7, UBE2W, SIGLEC6, GTPBP10, RUFY1, MAP1LC3C, GCG, SPON1, CACNA1E, OSGIN2, CALCR, ELAVL4, CHRNA4, TREH, KCNMA1, LILRB5, GIPR, FOXG1, GRM6, SCG3,
PRRG2, KCNQ3, TULP2, OPN1SW, ATP2B3, GUCA1B, PRKX, ZNF345, FRRS1L, PCDHA3, TMEM35A, MRLN, SIRT4, KCNF1, KCND1, PTGIR, USP29, NOX3, PLPPR4, WNT2B, CNGB1, DAO, TRIM39-RPP21, HAND2, DLGAP1,
MAGEL2, NFKBIL1, SYN1, EFNA5, PSTPIP2, UCP1, PCDHB13, CASP10, TRPC6, FSHR, TMEM59L, IL4R, ADAMTS12, GPC5, KHDC1L, PINLYP, CPLANE2, ZNF235, HOOK3, SPATA6L, GRIK4, SHANK1, PURG, CTRC, NCAM2,
HTR1A, DOP1B, GRK4, ZNF253, ARSJ, OR2H2, HTR6, PRMT8, VGLL1, UBQLN3, H2AC7, PCDHA6, SCN2A, CDH9, PPP1R10, GPC1, IMPG1, IKZF4, RXFP3, ZNF225, PGK2, CDH20, GP9, RIMS2, TERT,
IFT57, MMP24, GKN1, CARMIL1, CDH8, PAX4, DENND2A, MROH9, RIMS3, PRSS23, ZNF821, CHAC1, CCL11, ZNF701, MPPED1, NSUN7, MID2, NPBWR2, NR2E3, PPFIA3, CLXN, RAPGEF1, PPFIA2, ADAM18, SV2A,
NTN3, PROZ, TANC2, OCM2, ABCC8, MAPK10, GDAP1L1, GNAT2, CEP41, SOCS2, OTUD7B, KIR2DS2, LGI1, HFE, IKZF3, KCNH2, FOXE3, TIGD6, FCAR, AKAP3, ZNF467, TAF1A, CCR3, CYB5R5, PTPRT,
ADAMTSL4, RAPGEF3, CYLC1, GABRG2, ASB4, CLDN7, ARL4C, ZNF215, CELA3B, CACNA1F, TSPAN2, TAF5L, TRIM49D2, ZFYVE21, NPVF, SYCP1, KCNH1, OR1F1, RNF122, CD40, NXF3, TFAP2A, HSFX2, AKT3, FAM107A,
IQSEC2, MYH15, GABRB1, SORCS3, GPR12, PDZD7, NOTCH4, HRH3, VSIG4, SHC3, RNASE6, GPR161, EEF1AKMT4-ECE2, PITX3, P2RY4, EGF, FRMPD1, HOXB8, SPACA1, FUT5, PDE7B, MINDY1, HAO1, LOC102723713, OR10H2,
ZNF155, TNFRSF11A, SPRYD7, SPATA7, MBOAT7, ZNF74, NRL, KIF25, ADAMTS8, CRHR2, TDRD1, SARM1, GUCY1A2, CCDC169-SOHLH2, UGT2A1, AMBN, MAPK4, NRGN, KCNE1, GUCA2B, NR5A2, MBOAT2, ZNF180, DRD2, CLDN9,
HCRTR1, ERMAP, ZNF132, RECK, PPP1R2C, ACTL7A, OR2F1, GP5, CEP15, ZNF671, SLC28A3, MAGIX, AVPR1A, INHA, PTPRR, CIITA, CRX, IFT56, OR1A1, BDKRB1, RAD51B, NCR3, MYOD1, ELL, MASP1,
CBFA2T3, LAIR1, HLX, PRKAG2, CD300C, TEX12, CMKLR1, CCDC28B, SHOX, H4C7, FRMD1, APLP1, GOLGA6B, ALPK3, KHDRBS2, RASL10A, ZNF667, SCN3A, FAM76A, ACVR2B, FERRY3, STX4, GNAO1, GH2, CCKAR,
TNFRSF13B, ZNF79, MPIG6B, RARG, KCNQ4, SLC12A5, RADX, ANKRD34C, DSCAM, TCEAL2, CALY, TTC9, EHD2, DOT1L, RAD54B, CASS4, TUBA8, KCNN1, KLHL26, LGALS13, CACNA1G, EFHC2, KATNA1, IFNA16, CYLC2,
CDK20, DRP2, PTGDR2, GPALPP1, OR7C1, RAD21L1, CHRND, MAP3K7CL, PLA2G4A, SLC17A7, MSH4, MPP2, ARL15, SCRN3, APOL3, POU3F3, TRNAU1AP, FLT4, GUCY2F, USP27X, IQSEC3, BMPR2, LOC107985101, PAMR1, WSCD1

Decreased expression (1000):
FTL, NCOA4, COL9A3, RPS4Y1, STAMBP, OXA1L, APOB, APOH, SSUH2, TM9SF2, TARBP1, DDX5, CASC3, PARP4, ANXA5, AHSG, HMGA2, ALDH1A1, PIEZO2, RHOB, RNASE7, CNDP2, IBTK, ASPSCR1, PPP2R3C,
ETFB, CTNNAL1, ANKRD10, SLC39A6, FABP5, APOA2, DSG2, PCBD1, CASP7, ZDHHC6, AGMAT, SCAND1, ABCC2, CLTC, NFIL3, PYCR1, GDF15, TIMM13, S100P, CD320, PPP2CA, MCM3, MCUR1, SKIC2, SEC23A,
DYNC1H1, CDK4, APOA1, LBR, GMPPA, ENOPH1, PCNA, TXLNA, GALE, ARFGAP1, KRT10, SLC27A2, ECD, EML4, GALNT1, RPN2, ATP6V1G1, ADI1, SEC31A, PRMT5, BIRC2, LYRM1, FKBP3, ACIN1, SRP54,
AMBP, SLC25A13, COCH, MGST2, RSAD1, HPD, NNT, GMDS, YTHDF2, PLAC8, ITFG1, APOC3, HSP90AA1, CHPT1, COMMD3-BMI1, GOLGA6L9, MAP4K4, CSE1L, HLF, MARCKSL1, OSBPL9, SSR1, IST1, CDK7, SLC22A3,
AKT1, ORM1, FBXO7, ABCB6, HSD17B11, COX5A, ODAM, ARL5A, ID2, ITIH2, PLIN2, UTP18, A2M, IQGAP2, LYZ, MBNL3, IGFBP1, TMEM135, ATG9A, NISCH, AFG3L2, MUL1, CDKN1B, SERPINC1, ARFGEF2,
PROS1, RPS6KA3, EZH2, PRKCZ, NPR2, GID8, ANP32B, CEBPA, ACTG1, SEC16A, ATP1B1, COMMD3, UBB, BLMH, SH3BP4, HDAC1, LOC128125822, TBC1D4, BLVRA, VMP1, UCKL1, AKIRIN1, ORM2, IL32, IL17RB,
NELFCD, FGG, VDAC1, NCOA6, CD58, ABCE1, ARGLU1, HACD2, TRAM2, MED24, GPC3, MAPK6, STK25, LRPPRC, HLA-A, TRIAP1, UBE4A, CHMP4B, SPOP, IDE, EDF1, STAU1, LRBA, VAT1, ASCC3,
NIPSNAP1, UQCC1, SLC35H1, DHRS2, C4BPB, RBBP4, RPS27L, VIL1, TBP, FXN, TRPC4AP, RPRD2, PEBP1, SUPT16H, P3H1, TRAPPC8, COPB1, TCERG1, NPIPB5, SLC7A6, TPX2, DYNLT3, TAF1D, MTHFD2, SMAD2,
PHB1, PIGG, KDM1A, RAI1, AKR7A2, PRDX1, POLR1A, CCT7, PSMG1, LSM7, YTHDC1, CTSH, SMCO4, MTO1, CTSA, SLIRP, BST2, IGF2R, ASDURF, C5, NDRG3, MRPL19, LANCL1, RFK, ISCA1,
NFKBIA, AUH, CCNA2, AAR2, CSK, EAPP, MRPL12, UQCRC2, BZW1, BMS1, LAMB1, TTC28, TBCB, UBP1, LDHD, YTHDF1, PTCD3, MARF1, RNF220, COX6B1, TJP2, RBM39, PRPF39, MEX3C, PPM1H,
SLC41A3, YWHAB, SS18L1, KIF20A, ALDH18A1, ALG8, PPM1D, CD164, LGR4, RBP4, GRSF1, SLC47A1, A1CF, FAM53C, CLPX, EHBP1, TARS1, POLA1, SNX5, PSMD3, ATP5F1A, SMPDL3A, ANAPC1, ZNF518A, ANKRD17,
DUSP9, HADHB, MTMR2, GOLPH3, C1GALT1, RELN, MMP24-AS1-EDEM2, LUC7L3, MED17, XPO1, FGB, MACF1, MICU2, RNF114, ACY1, PFAS, DAZAP1, LYSET, PPP1R2, SNF8, WDR12, DNAJA2, PLIN3, IGF2, YAP1,
CXADR, LGALS3BP, BTAF1, PPP6C, ANAPC5, QDPR, CSTF1, SPATA20, GAS2, EIF1AY, ADAR, ASXL1, ADO, SEC23IP, JPT1, CHKA, TLCD3A, AGPS, SLC19A2, CAPN7, TXNDC5, ACOT2, HMG20A, IARS2, HNRNPF,
TSPAN14, FGA, NOLC1, PLOD3, TUBG1, SLC35B1, CPNE1, TMUB2, YME1L1, TFB1M, CNRIP1, GPX4, SCAF8, HDAC2, DDB1, PLK1, SCFD1, GOLGA8A, NELFA, NCBP3, RAB4A, SNX6, TENT5A, SEC61A1, CCT3,
B2M, DUS1L, COPG1, LRRC59, CMPK1, STX16, USF2, BECN1, GOLGA8F, SERPINA7, RLIM, NRBF2, ATP5MC1, HDDC2, SEC24A, CAPZB, CEMIP2, SEMA4D, SPTBN1, SRSF6, GNPAT, NDUFB1, HNRNPR, SP3, FSTL3,
PEG10, SLC20A1, GAA, SEC13, ACTN4, SPTLC1, GCSH, LRRC20, CCL20, CNPY2, APEX1, CLK4, SFPQ, POLR3D, SF3B1, ZBTB11, PPP1CA, SLC25A3, SERPIND1, RPL36, GRID1, SECISBP2L, SUPV3L1, ZMPSTE24, RPS26,
CDPF1, RETSAT, ISCU, KIF5B, SEC61B, SIRAL2, PABPN1, SKIC8, PM20D1, ECHS1, PCMTD2, PLOD1, ATP5F1E, DNAJC9, FABP1, MRPS2, PROM1, KDM5D, RBM7, TOP2A, TNFRSF10B, UBA2, PTER, TUBB4B, TIA1,
BTBD3, POLR2B, TMEM50A, CYTL1, CPB2, SECISBP2, MAPRE1, DHX29, PDLIM1, HNRNPH2, LAMP2, TERF2IP, MTPAP, POTEF, STAM, NFS1, GPATCH8, PSMB7, TACC3, PABPC3, TIMM23, ADGRG6, HKDC1, RAD23B, TSPAN3,
SRPRB, ECHDC1, STOM, YTHDF3, TMX1, SF3A1, NQO2, PHKB, SOAT1, MDN1, SGPL1, P4HB, ATP1B3, TMEM87A, PROSER1, TSTD2, SRRM1, IMPA2, SPPL2A, G3BP1, MKNK2, ORC6, RPS15A, RETREG3, SMG8,
PAXBP1, COX15, PMF1-BGLAP, USP1, CAPRIN1, IPO4, UBE2E1, BABAM2, EPB41L4B, TMEM131, PAXIP1, PRPS2, GALNT2, NARS1, LYPLA1, GIPC2, NHERF1, MRPL3, COX5B, SDR39U1, SCML1, SLC22A5, MTTP, VAPA, WDR45B,
URM1, APOC1, PNN, HNRNPD, FLNA, PDCD11, MRPS30, RTRAF, RPS6KC1, DNMT3B, PSMA6, AXIN1, DCXR, SORD, MTIF2, DONSON, PPIP5K2, AKAP8, RPS17, RBM25, RPP38, TMEM11, RAB5IF, GGNBP2, NUP98,
MED4, PTPN12, PLCG1, TMED3, SLC35D2, ASB9, FASTKD5, XPOT, CTSC, CRLF1, NBR1, MAGED1, HSPA5, TSPAN8, PTGES3, CYP1A1, SRSF2, AGAP4, NEK9, WDR43, MAP2K2, MAP3K4, MRPL46, WDR11, RPL39,
SLC43A1, PIR, NAE1, WAPL, ABCF3, TGFBR2, RBM14-RBM4, SET, UROS, AIMP1, HEBP1, YRDC, HNRNPK, NPLOC4, ZC3H7A, TRIP12, MAPK1IP1L, YIF1A, SLC2A8, SREK1, SERBP1, CCNI, RPL19, UXS1, HSPA9,
KAT7, TULP4, SIAH2, LOC124907782, PSME1, TXNDC9, SAA4, VPS26A, CRYZ, KDM3B, U2SURP, G3BP2, UBXN8, TBC1D3G, SULT2A1, MTG1, ANAPC2, NRIP1, CMC2, CRTC3, PTBP1, MCM5, SULT1A2, ASAH1, KIAA0232,
FOXRED2, EIF1, SACS, UQCR10, PCYT2, GDI2, DPH2, DHCR7, EPRS1, CPVL, NEDD4L, AURKA, DNAJC10, USP8, DDX3Y, TMEM131L, AKR1A1, WDR1, AKR1C3, HADHA, PRPSAP1, APOM, CFI, DHRS11, CEP43,
NPC1, CEP85, GNAS, MORF4L1, NEDD8, VPS35, TRIM28, KPNA3, FNBP4, GCH1, PCCB, MATR3, ARHGAP17, RPS27A, MBNL2, UQCRFS1, RPS27, BCLAF1, INPP5F, NSMF, PCTP, DAD1, RPL37, LAMC1, PIP5K1B,
PDZK1, ATP5ME, TTC31, ASF1A, NEMF, ARPP19, TM2D3, CRYL1, PTPRM, TSPYL4, ERLIN1, PTOV1, IARS1, HNRNPU, XPO7, ALG3, TAGLN, KIF14, PMPCA, HNRNPDL, CTCF, SMIM10L1, SEPTIN2, ITGAV, PDE3B,
TLE1, CKS2, ABCB1, SMAD7, ARMCX3, OGFOD1, HNRNPA1, CAPNS1, SUMF2, GPBP1L1, CLTA, GFPT1, QPRT, AKR1D1, ANP32E, CHD1, EMID1, SERINC5, TGFBI, SLC16A6, TTI1, UQCRH, PCBP4, RANBP9, CTDSP1,
NDUFS1, RTCB, RPH3AL, PPP2R2A, VDAC2, RABGGTB, SMPD4, BUD23, SLC17A9, CDK6, SRSF3, SMAP1, USP48, NELFB, EPCAM, SEH1L, KRT17, VCP, KIF2C, CIDEB, KCNJ12, DDX46, USO1, HEATR1, HSD17B7,
PGGHG, SOCS6, S100PBP, TFPI, MAP2K3, ACTA2, MRFAP1L1, RWDD1, SRSF9, ZNF593, TM4SF1, FAM193A, ASAP3, NUP54, RPL36AL, PEX13, DNAJC1, SON, SEC11A, COASY, HSDL2, EIF4G1, WASHC4, TTC38, MRPS16,
USP7, DENR, PFN1, DCPH1, ARHGAP12, USP6, ARFIP2, MPHOSPH10, NECAB3, NME2, PAICS, NCOA3, COX7A2, RPL11, SPTAN1, UFM1, GNPDA1, SLC25A2, AP1AR, TCIM, IGF2BP2, GAK, EIF3CL, SLC37A4, DECR2,
NDUFA8, ATP5PD, REEP4, TACC2, RNF38, IGBP1, NRDC, MAN1A1, GNA11, PHYH, CAPRIN2, MBIP, CCNL1, CAPN3, TOP2B, MRPL23, SPINK2, SAC3D1, JADE1, H3-3B, RPL23A, NDUFA1, CIRBP, ITPRID2, DSN1,
EPB41L2, FBF1, HINT1, THOC2, SRSF10, RNF4, KHDRBS1, RPS6KA1, PHF10, GK, PPP1R8, ERH, GADD45B, CDK18, TUG1, KRT18, NASP, LSG1, PRKAR1A, WAC, CTPS1, NAA35, PRP4K, ACSL1, IL2RG,
PSME2, HSPA8, PTMA, PSMA4, PAIP1, BCL7B, TSNAX, ATP13A1, RALY, TRIM37, MRPS7, BUB3, ASGR1, CALM2, HSPD1, H3-3A, RPS13, RPS8, BICD2, ATP1A4, BIRC5, HNRNPA2B1, TBCA, ACSF2, CRY1,
KLF10, HEATR3, COQ2, INTS13, HDLBP, DVL3, ARFGAP2, MEAF6, PSMB1, PSMA3, CHSY1, PUM2, RALGAPB, UGT2A3, MRS2, ZBTB20, COX7B, HMGB1, OAZ1, PIP4K2A, SH3D19, F5, FAM50A, GCN1, COXFA4,
HHEX, BTN3A2, FLVCR2, ATMIN, TM9SF1, POMP, CCND1, UBE4B, SLC26A6, SCAMP4, TECR, BAG2, TMEM258, SKIC3, SLTM, LCAT, KAT2A, TRIM26, MICAL1, PPARGC1A, DARS1, ASAP1, HNRNPM, POLR3E, TPCN1,
RBM15, ITGAL, SCRN1, PSMB5, REV3L, ITCH, VPS4B, RPS23, KHDC4, EIF4EBP1, SACM1L, LOC112694756, ATP7B, DKK1, NPM1, PSAT1, PABPC1, SHOC2, RBM28, MSX1, STAT3, DHX15, JAK1, EIF4A3, COPZ1,
MUC7, CDC123, ZCCHC8, KBTBD11, TMEM123, PIK3C2A, RPS3A, TMEM267, MCAM, GOLGA8N, GOLT1A, RPL32, SPG11, EEIG1, ASH2L, CDA, RPS15, CYTH1, LSR, C4A, CCT6A, WDR6, CIB1, LARP1, NEDD4,
PPP4R3A, PDLIM2, MERTK, SRP72, FUCA1, HMOX1, TAF11, ZNF24, CARM1, NAP1L4, CENPN, RPP25, UPF2, EIF3A, PSMD8, RPS24, KANSL1, APOE, UQCR11, MTUS1, ID3, STARD7, ZMAT3, ETV4, IGFBP4,
GLDC, ATP6V0C, LYRM4, PARP2, GOT2, ZWILCH, PGM3, GSAP, UBC, MAEA, ZEB2, HNMT, SLC38A10, NIT2, GTF2I, PLA1A, RPL41, ZNF189, NPY1R, RHOBTB1, SCML2, RNASE4, NME4, HMG20B, SIAH1
